Organism: Homo sapiens
Source: Harmonizome dataset CMAP Signatures of Differentially Expressed Genes for Small Molecules
Set type: small molecule perturbation
Association: gene-small molecule associations by differential expression of gene following small molecule perturbation
Measurement: gene expression by microarray

Increased expression (100):
TRIM2, RPS9, ZER1, ZNF174, MRPL57, CNTNAP2, MFHAS1, RSPH14, MAP7, SLC48A1, KDM2A, MYL9, LMNB1, GPRASP3, AP1S1, SMG7, RBM3, STK3, AP2B1, PLEKHF1, ARRB2, ENTPD4, TRAF2, PIDD1, MOCS1,
RUSC2, BAX, PRMT2, IKZF5, CYP1B1, BRCA1, CSTF2T, PFDN6, HIPK1, MAP9, SOD2, PDAP1, TAGLN3, PHTF2, TAF15, SLC39A7, RABIF, SGSM2, IL1RAP, CUL7, EML3, CREB1, PPP3R1, HIRA, KIAA1549L,
GNL2, LMTK2, NCOA3, SRRM2, HSPA6, HNRNPA0, EMSY, DAZAP2, CACNG4, SUN1, CDADC1, CHD4, GMIP, TRMU, CEP152, ANP32A, HSPH1, KHSRP, MAGOH, IDH3G, KLF3, HNRNPA3P1, CDC42, SIRT2, CXCL8,
ROR1, DDR1-DT, SEMA4C, CTSZ, DDIT3, GTF3C5, GIT2, MED15, ACTN1, PRR7, EYA4, CLCN6, KIFC1, AP3M2, GTF2F1, PHF20L1, CYRIB, NEK3, SREK1IP1, MSL2, PTN, NINJ1, NUPR1, DCAF8, H1-3

Decreased expression (98):
ACKR3, AP4M1, APOL6, ARID5B, ASPHD1, ATG16L1, ATG2A, B3GALT4, B3GNT3, BHLHE41, BOLA1, C11orf71, C1QTNF1, CALCOCO1, CASZ1, CBR4, CDC42EP1, CLDN1, CLEC16A, COG4, COL9A2, COLGALT2, CPA4, CPEB1, CYP27B1,
DNAL4, DPF3, EHF, EIF5A2, ERAP2, ERCC2, FAAP24, FADS2, FAT4, FGD1, FLVCR2, FSTL3, GABPA, GALNT12, GLDC, GLI3, H2AC16, H2BC10, H3C8, HACD1, HDHD3, HLX, HOOK1, HOXC10, HS1BP3,
HSD17B14, IL22, IL33, INF2, INPP5K, KCNJ2, KIF13A, KRT86, LINC00339, LMCD1, MAD1L1, MAMLD1, MANEA, MARF1, MCTP2, MEIS1, MPP3, MXI1, NME3, NREP, OLFML2A, ORAI3, PC, PCTP, PORCN,
RAB3A, RPL10L, RPRD2, RPS6KB2, SCG5, SHROOM2, SLC22A4, SPAG16, SRGAP2, SSTR5, TINF2, TMEM120B, TRDMT1, TRIM9, TSPAN1, TTPAL, TUBG2, ZFP36, ZHX2, ZNF177, ZNF230, ZNF552, ZSCAN31

Gene list: STOCK1N-35874-6561
